CPC006 A375 6H-imd 0354-10.0
Homo sapiens, Enrichr library LINCS L1000 Chem Pert

Set type: genes differentially expressed after treatment with a drug or compound
Resource: https://clue.io/

Up-regulated or higher (61):
ACTG1 ACTL7B ADCYAP1 ADH5 AGPAT1 ANP32A AP2S1 ASRGL1 C2CD5 C5 CALM3 CAPG CAPN10 CCL25 CD244 CDH3 CEP83 CFH COL1A1 COPS8 COQ8A CPED1 CTF1 DCAF10 DECR2
DKK3 DNAH9 DNMT3L DPM2 DYNC2LI1 EPOR FBN1 FERRY3 FOXRED2 GABRA3 GPATCH1 GRID2 GYS1 HECW1 HIGD2A HLA-C HSD17B11 ITGA4 JPT2 JUN KLF3-AS1 LAP3 MAIP1 MNAT1 NOSIP
NOTCH1 PRKAG2 PTK2B RHOV SMNDC1 SNCA SYK TCERG1 THAP11 UBQLN2 YJU2

Down-regulated or lower (11):
- TDRD3 (tudor domain containing 3)
- HFE (homeostatic iron regulator)
- APPBP2 (amyloid beta precursor protein binding protein 2)
- CPA2 (carboxypeptidase A2)
- DEK (DEK proto-oncogene)
- PYY (peptide YY)
- CCNC (cyclin C)
- COPB2 (coat protein complex I subunit beta 2)
- NPRL2 (NPR2 like, GATOR1 complex subunit)
- PRR5 (proline rich 5)
- BCLAF1 (BCL2 associated transcription factor 1)
